Total Pluripotent Cortical Neurons GSE164376 1
Homo sapiens, Enrichr library RNAseq Automatic GEO Signatures Human

Study: GSE164376
Set type: genes differentially expressed between conditions of a GEO RNA-seq study

Up-regulated or higher (250):
ATG16L2, RNLS, RIPK4, LPAR3, ARL2, OTOF, SSX2IP, BCAS4, CCN5, INHBA, ESYT2, CASS4, PABPC4, RBFOX1, SERINC2, TNXB, PRXL2A, SLCO3A1, OSGIN2, ABR, CEACAM1, PM20D1, AQP3, FILIP1, ALOX12P2,
SH3RF2, SLITRK5, PRELP, DDR2, DMGDH, PMM2, IGFN1, AC004945.1, TMEM143, SLC9B2, ALDH1B1, QARS, GAS7, PRSS12, SEMA3D, TRMT9B, ADM2, CMB9-22P13.1, URAHP, OCA2, SVIP, LMX1B, MNMIP1, PFKP, SEMA3E,
ABTB3, PPFIA4, DMRT3, RP1-130L23.1, ELOCP19, SAMD12, MEGF6, TOM1L1, COL6A2, EML1, CLMP, B3GNT4, GCOM1, RP5-864K19.6, PRND, BTBD19, GDF5-AS1, DIAPH2, C8orf34, MSX2, TMEM108, IGSF9, KCNQ4, ZIC1, FAM149A,
NIPAL3, ABCA7, MLIP, SRMS, NUDT4, PLP2, CCBE1, TGFA, FADS6, SERPINA5, C5AR1, USHBP1, GLRB, CCDC125, TMEM120B, MTHFD2, CD83, SPINT1, STPG1, SLC35C1, STAT2, CERS4, TBX1, CLDN5, DGAT2,
PAX8, TMEM106B, DNAJC12, PLXND1, TSHZ3, SLC34A2, SETD7, CCDC110, PLAGL1, NXPH4, DCBLD1, LEF1, FBXL2, CLXN, MICAL2, CLYBL, PLK5, NEK11, COLGALT2, FASN, FUT3, CR2, GUCA1A, SLC35F2, RCVRN,
RFESD, C5orf63, ABCA4, P4HA3, IL34, SFN, ADGRG2, ANKEF1, SEMA3F, IFITM1, ICAM4, BOC, IGSF5, CAD, MID2, IFITM2, SLC67A1, DPH5, CLUL1, CDC42EP2, NELL2, APP, LIMCH1, SPAG17, BBS5,
EFCAB12, TRPV3, FOXP1, ALPK1, PRRG1, GOLGA8H, TMEM268, CD84, KREMEN2, DPP4, NUDT4P2, PUS1, TMEM63B, CASP8, TXLNB, SOX13, GPX3, C2CD2, CORO2A, RP11-496H1.1, PDE4C, LGALS2, DPYD, CD36, RP11-641D5.1,
EIF2AK4, IQANK1, WDTC1, IRS1, KIF16B, ARHGAP8, WNT2B, ABCC4, ELMOD1, GLB1L2, DUSP16, MEP1B, FHIT, PTGES, MAP1LC3A, TNIP1, LRRC73, TPD52, SKAP2, PROSER2, GPR37, CNGB1, NSUN7, CORO6, RGS14,
C8orf48, RAB43, DCDC2, ITGB3, TEC, EMILIN2, SIAE, UBXN10, EFCAB13, PAX3, ADM, NAV2, ABCC13, TUBA1C, AP5B1, JAK3, C22orf31, AHR, POLR1HASP, RP11-435I10.4, KLHL30, MAP4K2, TRIM45, RP11-814E24.3, GCNT1,
DEPP1, PTPRU, CLTCL1, ZBTB38, ARAP3, MAPK15, AHNAK2, NRP2, NUDT4B, ANKRD45, TNNT2, ACKR3, KRT17, PPP1R13L, ARL11, TRNP1, PNPLA4, ACHE, SEMA4G, HYCC1, F5, RASSF9, TSPAN2, RNF182, LRRC25

Down-regulated or lower (250):
ACSL3, ADAMTS17, AL078584.1, ALDH1L1, AMMECR1, ANKRD19P, APAF1, AQR, ARAP2, ARHGAP19, ARHGAP36, ARHGEF26, ARRDC3, ASH1L, ATE1OSP, ATP5PF, AVPR1A, BABAM1, BARD1, BEST3, BIRC2, BMAL1, BRINP1, BTG1, BUD13,
C1orf94, C1QTNF3, C3orf70, CAB39L, CCDC175, CCDC88A, CCNJL, CDCA7L, CDH10, CDH13, CEBPZ, CEP128, CEP192, CGGBP1, CHD9, CHST1, CIP2A, COX6C, CPNE4, CTC-359D24.3, CTD-2192J16.20, CTNNBIP1, DAPK1, DENND4C, DENND5B,
DIO2, DLX6, DNAJC13, DPY19L1P2, DTX1, DYNLL2, ELF2, EPB41L5, EPHB6, ERH, FAM114A2, FAM184A, FANCB, FBXO3, FBXO8, FGD3, FGD6, FRAT1, FRAT2, FSTL5, GABRA3, GAD1, GAD2, GADD45G, GAN,
GAS2L3, GJB6, GNAQ, GPSM2, GRAMD1C, GRID2, GRSF1, GTF2IP1, GTF2IP4, H2AC14, H2AC19, H2BC10, H2BC14, H2BC3, H2BC8, H3C3, H3C6, HERC6, HIPK2, HMBOX1, HMGB1P5, HMGB3, HMGN1, HTATSF1, HYLS1,
IFNK, IFT52, ING3, KCND3, KCNIP1, KLF12, KLHDC8A, KLHL12, KRCC1, L3MBTL4, LAMP5, LAMTOR3, LANCL2, LIN52, LIN54, LIN9, LNP1, LSM3, LSM5, LSM6, MACROH2A2, MAGI1, MAPK12, MED12L, METAP1D,
MGLL, MOXD1, MRFAP1L1, MRPL9, MTCO1P42, MTRF1L, NAA16, NAP1L3, NDUFS3, NFYB, NNAT, NPNT, NRXN1, NUDT16L1, OSER1, PABPC5, PARD3, PCDHA11, PCDHB12, PCDHB13, PCDHB14, PCDHB5, PDE3A, PDZRN4, PELI2,
PFN2, PHLPP1, PIK3CA, PLRG1, POLR2M, POTEF, PPP4R1, PROX1, PRPF38A, PSMA2, PTGFR, PXMP2, RAVER2, RBL1, RBM17, RGS12, RIGI, RNF170, ROCK1, RP11-1415C14.4, RP11-15K19.2, RP11-437B10.1, RP11-673C5.1, RSRC2, SAP18,
SAP30, SAP30L, SATL1, SCLT1, SCX, SGCE, SHD, SHISA6, SHLD1, SIRT1, SLAIN1, SLC15A2, SLC24A3, SLC43A2, SLC6A1, SLC6A11, SLC7A11, SLF2, SMARCA2, SMARCA5, SMOC1, SNHG33, SNRPG, SNTG1, SORCS3,
SOS2, SPON1, STAG1, STAM2, STXBP5L, SUB1, SYF2, TET1, TEX15, THRB, TIAM1, TMEM123, TMEM128, TMEM200C, TMEM229A, TMIE, TMTC2, TP53INP1, TPRKB, TRIM59, TSN, U2AF1, UBXN2A, UHRF2, USP32P3,
VSIG10, WNT7A, YES1, YTHDC1, ZC3H12C, ZEB2, ZGRF1, ZIK1, ZMYM4, ZNF260, ZNF271P, ZNF3, ZNF37BP, ZNF41, ZNF443, ZNF484, ZNF516, ZNF627, ZNF671, ZNF704, ZNF709, ZNF726, ZNF728, ZNF879, ZSCAN31
